Organism: Homo sapiens
Source: Enrichr library LINCS L1000 Chem Pert Consensus Sigs
Set type: genes differentially expressed after treatment with a drug or compound
Resource: https://maayanlab.cloud/sigcom-lincs/#/Download

Up-regulated or higher (245):
AASDHPPT, ABCG2, ACAA2, ACAT1, ACP5, ACTB, ACTG2, ADAM10, ADIRF, AFF1, AGAP1, ALDH1A3, ANP32B, ANPEP, AOC1, AOPEP, AP3S1, APOLD1, ARCN1, ARMCX1, ASPA, ASS1, ATP2A2, ATP5F1D, ATP8A1,
B3GNT2, BACE1, BAX, BPHL, BSG, BTG1, C1QB, C2, CALML3, CAMKK2, CBR1, CCNE2, CD8A, CDC20, CDCP1, CDH1, CDK17, CFDP1, CFLAR, CHEK2, CHMP6, CLDN3, CLDN7, CLU, CMPK1,
CNDP2, CNP, COTL1, COX7A1, COXFA4L2, CRABP2, CRNN, CTNND1, CTSZ, CYP1B1, DAXX, DDAH2, DDX3Y, DEFB1, DHX29, DPM1, DSP, DUSP1, EDNRB, EIF1AY, ELMO1, EMP1, ENOPH1, ENPEP, ENPP1,
ESD, ESM1, EVI2A, FCGBP, FLT1, FXR1, FZD7, GATM, GBP2, GJA1, GLUL, GPER1, GPR137B, GUCY1A1, HDGFL3, HLA-DQA1, HNMT, HNRNPA0, HNRNPF, HNRNPH2, HSD17B8, HSPA2, HTATIP2, HYOU1, IFI44,
IFIT1, IFITM1, IFITM2, IFITM3, IGFBP4, IGFBP6, IMPDH2, INSM1, ISG15, ITGB3BP, KCTD5, KDM5D, KDR, KIAA0753, KLF9, KRT13, KRT14, KRT5, LAMP3, LCK, LMO3, LRRC15, LYPD3, MACROD1, MARCKSL1,
MCF2L, MCOLN1, MGAT2, MMP19, MPP1, MUC4, MYCL, MYCN, MYO1D, NANS, NID2, NRIP1, NUPR1, OASL, OLFM1, OLFML2A, P4HTM, PABPC4, PDE2A, PDGFRA, PDK4, PDZRN3, PFKL, PFN1, PHLDA1,
PHLPP1, PIMREG, PIN1, PKP1, PLAAT3, PLCB1, PLPP3, PNPLA6, PODXL, PPIB, PRKACB, PSIP1, PSMB3, PSMB8, PTN, PTP4A1, PTP4A2, PTS, QKI, RAB25, RAD23B, RAP2A, RAPGEF5, RARRES1, RCBTB2,
RFK, RGCC, RNF144A, RRAGD, RSL24D1, RTN3, S100A2, S100A7, S100A9, SAP30, SASH1, SAT1, SATB2, SDC2, SEC61B, SEMA4C, SERINC5, SERPINB4, SERPINI1, SFN, SH3BP4, SH3YL1, SLC12A7, SLC16A1, SLC39A8,
SLC7A8, SLCO2A1, SLIRP, SMS, SORBS3, SOX13, SPINT1, SPRR1A, SPRR1B, SPRR2B, SPRR3, ST14, STAP2, STC1, SUMO3, TBC1D9B, TFAP2C, THY1, TIMM8B, TIPARP, TMEM123, TMEM158, TMEM176A, TMEM176B, TMSB15A,
TP53I3, TPBG, TPRKB, TRAPPC3, TTC19, TUBB3, TUT7, TXN, UBB, UBE3C, UBQLN2, UFM1, VAT1, VSIG4, WASHC3, WIPF1, XPNPEP1, ZFAND1, ZNF217, ZNF331

Down-regulated or lower (248):
ABLIM1, ABLIM3, ACD, ADAM28, ADAT1, ADD3, ADIPOQ, AGR2, AGT, AKAP1, AKAP12, AKAP8L, AKR1C1, AKR1C2, AKR1C3, ALB, ALDH1A1, AMMECR1, ANXA3, AQP1, ARG1, ARHGDIB, ATP10D, ATP1A2, ATP9A,
AZGP1, AZU1, BANK1, BCAP31, BCHE, BGN, BMP2, BPI, BTG2, C1R, C1S, C7, CAPN2, CAPRIN2, CASP2, CAT, CAV1, CAV2, CCL19, CCL20, CD19, CD59, CD69, CEACAM6, CEACAM8,
CETN2, CFH, CHD1L, CHI3L1, CHRDL1, CIAPIN1, COG2, COL21A1, COL2A1, COL9A2, CRYBG1, CTSG, CYCS, CYTL1, DAAM1, DCUN1D4, DDX42, DDX47, DEFA4, DEPP1, DHCR7, DHRS2, DKK3, DLC1, DMD,
DMTF1, DNAJA3, DNAJB1, DNM1L, EEF1A2, EGFL6, EGR1, ELANE, ENAH, ERGIC2, ETNK1, EVL, EXT1, FABP4, FADS3, FASN, FERMT2, FGFR3, FILIP1L, FLRT3, FMO2, FMOD, FOXN3, FRY, FSTL1,
G0S2, GABBR1, GALNT6, GNS, GPR18, GSAP, HACD3, HDAC9, HMG20B, HMOX2, HOXB6, HSPA1A, HSPA6, HSPH1, IGF2BP3, IGFBP5, IGLL1, IL13RA2, ITGA7, ITIH5, KCTD12, LAMB3, LAMC1, LAPTM4B, LGALS3,
LGR5, LHFPL6, LIMK2, LRRC17, LYZ, MAGEA3, MAGEA4, MAGEA6, MANSC1, MAP3K7CL, MBOAT7, ME1, MEOX2, MFAP4, MORC2, MPO, MRPS35, MS4A1, MS4A3, MSLN, MTA1, MYH10, NDP, NEK7, NFIB,
NOP2, NOTCH2NLA, NR2F2, NSDHL, NXT2, OPN3, ORM1, P2RY14, PAM, PAX5, PDHX, PEG10, PGGHG, PHKA1, PIGG, PILRB, PIM2, PKP2, PLAC8, PLIN1, PLOD3, PNMA2, POLR3K, PON2, PON3,
PPIF, PRAME, PRG2, PRSS21, PVALB, RAB29, RBMS1, RNASE2, RNASE3, RND3, RORA, RPL10, RRAS2, RUFY3, S100P, SAMD4A, SCGB1A1, SDF4, SDR39U1, SEC14L1, SEL1L3, SELL, SERPINB5, SERPINE2, SHC1,
SLC15A2, SMC1A, SP140L, SPEN, SQLE, SRPX, SSPN, ST7, STAR, STK17A, STK39, SULT1C2, TACSTD2, TARP, TBC1D9, TCN1, TF, TFEB, TGFBR3, TIMELESS, TIMP4, TLE4, TMT1A, TNMD, TNNC1,
TNS3, TRIM44, TSNAX, TSPAN13, TSPAN6, TSPAN8, TUG1, TYRP1, UCHL1, UTP14A, UXS1, VCL, VPS35, VTCN1, WLS, WWTR1, YARS2, YTHDF1, ZFPM2, ZMYND8, ZNF281, ZNF512B, ZNF652

Set: LACZ GALP
